Bosentan (hydrate)_AN3 CA
Homo sapiens, Harmonizome dataset Tahoe Therapeutics Tahoe 100M Perturbation Atlas

Bosentan (hydrate) perturbation in AN3 CA cell line (Tahoe Therapeutics)

Set type: drug perturbation
Association: gene-drug perturbation associations by differential expression of gene following drug perturbation
Measurement: gene expression by RNA-seq

Increased expression (100):
- MEST (mesoderm specific transcript)
- HSP90AB1 (heat shock protein 90 alpha family class B member 1)
- NFIB (nuclear factor I B)
- ITGAV (integrin subunit alpha V)
- CENPF (centromere protein F)
- HSP90B1 (heat shock protein 90 beta family member 1)
- FGFR2 (fibroblast growth factor receptor 2)
- DIAPH3 (diaphanous related formin 3)
- PDIA3 (protein disulfide isomerase family A member 3)
- MATR3 (matrin 3)
- TXNRD1 (thioredoxin reductase 1)
- NPM1 (nucleophosmin 1)
- GPC6 (glypican 6)
- LRBA (LPS responsive beige-like anchor protein)
- UACA (uveal autoantigen with coiled-coil domains and ankyrin repeats)
- RBM39 (RNA binding motif protein 39)
- SUCO (SUN domain containing ossification factor)
- FXR1 (FMR1 autosomal homolog 1)
- RAD21 (RAD21 cohesin complex component)
- SKAP2 (src kinase associated phosphoprotein 2)
- MMS22L (MMS22 like, DNA repair protein)
- SKIC3 (SKI3 subunit of superkiller complex)
- RBPJ (recombination signal binding protein for immunoglobulin kappa J region)
- NF1 (neurofibromin 1)
- NKTR (natural killer cell triggering receptor)
- WDR43 (WD repeat domain 43)
- PABPC1 (poly(A) binding protein cytoplasmic 1)
- PRELID2 (PRELI domain containing 2)
- PSD3 (pleckstrin and Sec7 domain containing 3)
- YWHAG (tyrosine 3-monooxygenase/tryptophan 5-monooxygenase activation protein gamma)
- ATP13A3 (ATPase 13A3)
- BIRC6 (baculoviral IAP repeat containing 6)
- EYA1 (EYA transcriptional coactivator and phosphatase 1)
- TOP2B (DNA topoisomerase II beta)
- NDUFV2 (NADH:ubiquinone oxidoreductase core subunit V2)
- CDC42BPA (CDC42 binding protein kinase alpha)
- TOP2A (DNA topoisomerase II alpha)
- TBC1D5 (TBC1 domain family member 5)
- MSN (moesin)
- GPRC5A (G protein-coupled receptor class C group 5 member A)
- EFNA5 (ephrin A5)
- MEOX2 (mesenchyme homeobox 2)
- LNPK (lunapark, ER junction formation factor)
- PRKAR1A (protein kinase cAMP-dependent type I regulatory subunit alpha)
- FAF1 (Fas associated factor 1)
- LUC7L3 (LUC7 like 3 pre-mRNA splicing factor)
- TCERG1 (transcription elongation regulator 1)
- UBA6 (ubiquitin like modifier activating enzyme 6)
- SCAF11 (SR-related CTD associated factor 11)
- DST (dystonin)
- THOC2 (THO complex subunit 2)
- ETNK1 (ethanolamine kinase 1)
- TMSB4X (thymosin beta 4 X-linked)
- POTEF (POTE ankyrin domain family member F)
- FER (FER tyrosine kinase)
- SHROOM3 (shroom family member 3)
- PPP4R2 (protein phosphatase 4 regulatory subunit 2)
- SET (SET nuclear proto-oncogene)
- HOXA3 (homeobox A3)
- AKAP13 (A-kinase anchoring protein 13)
- LGALS12 (galectin 12)
- PTEN (phosphatase and tensin homolog)
- LCOR (ligand dependent nuclear receptor corepressor)
- RSF1 (remodeling and spacing factor 1)
- EEF1A1 (eukaryotic translation elongation factor 1 alpha 1)
- NUS1 (NUS1 dehydrodolichyl diphosphate synthase subunit)
- NRDC (nardilysin convertase)
- TMBIM6 (transmembrane BAX inhibitor motif containing 6)
- PDE4B (phosphodiesterase 4B)
- TPX2 (TPX2 microtubule nucleation factor)
- PPP1R12A (protein phosphatase 1 regulatory subunit 12A)
- ANKRD36 (ankyrin repeat domain 36)
- DHX15 (DEAH-box helicase 15)
- YWHAQ (tyrosine 3-monooxygenase/tryptophan 5-monooxygenase activation protein theta)
- DYRK1A (dual specificity tyrosine phosphorylation regulated kinase 1A)
- RAB2A (RAB2A, member RAS oncogene family)
- CXCL8 (C-X-C motif chemokine ligand 8)
- MINDY2 (MINDY lysine 48 deubiquitinase 2)
- FAM120A (family with sequence similarity 120 member A)
- ADNP (activity dependent neuroprotector homeobox)
- HADHA (hydroxyacyl-CoA dehydrogenase trifunctional multienzyme complex subunit alpha)
- CCT8 (chaperonin containing TCP1 subunit 8)
- RNF130 (ring finger protein 130)
- HSPA9 (heat shock protein family A (Hsp70) member 9)
- ITFG1 (integrin alpha FG-GAP repeat containing 1)
- DERA (deoxyribose-phosphate aldolase)
- USP47 (ubiquitin specific peptidase 47)
- RNF145 (ring finger protein 145)
- BAZ1B (bromodomain adjacent to zinc finger domain 1B)
- HSPA4L (heat shock protein family A (Hsp70) member 4 like)
- PPME1 (protein phosphatase methylesterase 1)
- MAGT1 (magnesium transporter 1)
- RPL3 (ribosomal protein L3)
- ATG10 (autophagy related 10)
- HOXC6 (homeobox C6)
- SUPT5H (SPT5 homolog, DSIF elongation factor subunit)
- FCHSD2 (FCH and double SH3 domains 2)
- PPFIBP1 (PPFIB scaffold protein 1)
- STAT3 (signal transducer and activator of transcription 3)
- VMP1 (vacuole membrane protein 1)

Decreased expression (100):
VIM, TMSB10, FGFR1, MT2A, IER3, JMJD1C, RPS8, RPS24, HMGA2, MGP, ZFAND3, HNRNPU, GAPDH, RPL23, RPL35A, PEG10, BNIP3, SCD, IGF2R, RPLP2, ERBIN, RPS3, MKLN1, TRIO, TPK1,
AFF4, PDE4D, FNIP1, ANKRD12, ARID4B, MICU1, RPLP1, TEAD1, KANK1, RPS25, ARIH1, RPL12, RACK1, WSB1, PRKG1, RAB7A, KIRREL1, RPL13A, AHNAK, ZMIZ1, PUM2, LOXL2, RBM25, CTBP2, AHI1,
ANO6, MYOF, ATP8A1, RPS10, CUX1, TPT1, MEF2A, ASAP1, BCOR, RHEB, SFTPA2, CDKAL1, TULP4, XRN2, RPL5, RPL34, HMGA1, CUL1, ELF2, ATP11A, UVRAG, GTF2IRD1, ACTG1, FNDC3B, ARL6IP1,
INTS6, HBP1, NAV1, RPL38, KIF13A, TPST1, DIP2C, RPS4X, SMYD3, AK1, TRPM7, CREM, SOX4, PDE10A, MTHFD1L, ZMYND8, NAP1L1, PARD3, UPF2, RABGEF1, FOXO3, RALY, RPL37, ST13, S100A9
